Gene set: AE-36-JB67_0.1uM
Species: Homo sapiens
Database: Harmonizome dataset NIBR DRUG-seq U2OS MoA Box Gene Expression Profiles
Description: Dose=0.1uM, protein kinase inhibitor H89, Voltage-Gated K(V) Channel Blockers;Protein Kinase B (PKB/Akt) Inhibitors;cAMP-Dependent Protein Kinase (PKA) Inhibitors targeting PRKACA, PRKACB, PRKACG (Novartis, 449241)
Link: https://pubchem.ncbi.nlm.nih.gov/compound/449241
Set type: drug perturbation
Association: gene-drug perturbation associations by differential expression of gene following drug perturbation
Measurement: gene expression by RNA-seq

Increased expression (1):
- MYL2 (myosin light chain 2)

Decreased expression (3):
- ELP6 (elongator acetyltransferase complex subunit 6)
- CNTROB (centrobin, centriole duplication and spindle assembly protein)
- VASH1 (vasohibin 1)
